Organism: Mus musculus
Source: Enrichr library RNAseq Automatic GEO Signatures Mouse
Set type: genes differentially expressed between conditions of a GEO RNA-seq study

Up-regulated or higher (250):
Gm17052, P2rx2, Klrg2, Nuak2, Setd1b, Pla2g4c, Apol8, Caps2, Mapk8ip3, Zdhhc8, Safb2, Ajuba, Gm8355, Slc5a6, Ptpn23, Rnf43, GM21750, Itga10, Pabpn1l, Satb1, Gm43540, Pwwp3a, Plcb3, Siglecg, Usp11,
Zfp862-ps, Rasgef1b, Igha, H2-Aa, Camk2a, Prob1, Gm7496, Ap1s3, Me3, Gm42669, Fbf1, Gm10401, Pcyox1l, Gm17131, Gm42715, Gm43498, Cxcl12, Adra2a, Dact3, AI314180, Kpna2, Tbx6, Polg, Trp53, Gm8956,
Mettl8, Dmrtb1, 9430025C20Rik, Pagr1a, Igkv1-110, mt-Nd2, Lrrc45, Ica1, Cxadr, Jpt1, Zfp692, GM11518, Col26a1, Zfp703, Gm45038, Madd, Ahsa2, mt-Nd3, Lime1, Ptgr1, Ap5z1, Ttc21b, Chdh, GM28048, Ripk4,
Qprt, Ccdc191, Acaa1a, Slc27a1, Dnajb13, Ubald1, Mink1, Zc3h12c, Fam117a, Igkc, Misp, Chd3, Zmat1, Sema4b, Slc2a4rg-ps, Faap100, Rasgef1a, Nadsyn1, H2-Eb1, Mgst2, Fgf11, Tdrkh, Ppp1r13l, Hsd3b2, Ednra,
Jchain, Map3k12, Myo6, Igkv1-117, Plekhn1, Snx30, Tpra1, Niban3, Mamdc4, Gm42785, Rbm14, Myom1, Cbx6, Tmem64, Ethe1, Gm10182, Gadd45gip1, Fbxl19, Aldh4a1, Tepsin, Mycbpap, C1qtnf9, Nxf1, Abcc5, Sgsm3,
Clk4, Rps2-ps6, Gm6158, Phkb, Fbxw4, Slc27a3, Rragb, Vegfb, Dnajc25, Gm10273, Ifi209, Hvcn1, Mepce, Pbxip1, Myo1h, Gm38356, Cars2, Penk, Clec9a, 9430015G10Rik, Tgfb1i1, Hnrnph3, Wdr97, Tbc1d25, Gm3086,
Xndc1, Pde4a, Olfml3, mt-Nd6, Gm16042, Bcorl1, Grk1, Asb13, Gins2, Zfp488, Gm13722, Akr1e1, Syvn1, Gpr18, Ap4m1, Rasgrp2, Cd69, Fbxo10, Rnpep, Bahcc1, Rere, Tmprss3, Accs, Gm44715, Clec4b2,
Cacnb1, Slc36a2, Atg16l2, Fosl2, mt-Nd4, Tmem86b, Cracr2b, Col7a1, Clec2d, Xlr4a, Plcb2, Cp, Gm18407, Pomt1, Nlrp3, Hook1, Cdk10, Mpo, Ly6a2, Cadm4, Cd200r3, Gm20683, Pkn3, Gm12543, Fzd8,
Nfkbid, Hdhd5, Ankrd24, Strc, Cd74, Kcnk7, Pak6, Efnb3, Camk2d, Mdk, Pla2g4b, Alms1-ps2, Cd209a, Ighg2b, Slc35b4, Mpi, Tmem176b, Col19a1, Gnal, Jmjd8, Galnt2, Rps4l, Gm17132, Igfbp5, mt-Nd4l,
Col1a1, Wdr62, Hoxa1, Spice1, Rnf225, Shisa2, Gamt, Epha7, Tspoap1, Ccdc74a, Or51ab3, Ppp1r10, Ints3, Fuz, Cep131, Rnd3, Gm42927, Tha1, Gm17084, Wee1, Spef1, Pygo2, Acrbp, Tchp, Ighv1-81

Down-regulated or lower (250):
5730455P16Rik, Abcd2, Acadl, Acot4, Acp3, Acsl4, Adam10, Adam9, Adamts2, Adnp, Aff2, Alg10, App, Aqp9, Arb2a, Arfgef2, Arhgap15, Atad2b, Atf1, Atp6v1a, Atp6v1h, Atxn1l, B3gnt2, Birc6, Bltp1,
Btf3l4, Btnl9, Cab39, Cbx3-ps6, Ccnd1, Ccnd2, Ccny, Ccr1, Cd33, Cd84, Cdk2ap1rt, Cfap53, Chp1, Cirbp, Cog5, Cpsf6, Crbn, Cyfip2, Cyp2a5, Ddx19b, Dennd11, Dhrs9, Diaph2, Dip2c, Elk4,
Emilin2, Epb41, Epm2aip1, Etv5, F10, F5, Fam204a, Fbxl4, Fcgr4, Gab2, Gabpa, Galnt7, Gbp7, Gm10171, Gm10359, Gm12258, Gm12671, Gm13453, Gm14176, Gm14438, Gm14494, Gm15280, Gm15387, Gm15429, Gm15725,
Gm15899, GM20425, Gm20431, Gm20458, Gm20517, Gm20521, Gm21596, Gm21983, Gm2223, Gm28036, GM28285, Gm4202, Gm43191, Gm4735, Gm5537, Gm5859, Gm6430, Gm7367, Gm8203, Gm9761, GM9864, Gnpda2, Gpalpp1, Gpam, Gpnmb,
Greb1, H3c13, H3f3c, Hmgn2-ps, Hpgd, Hsd17b12, Ice1, Idi1-ps1, Il1r1, Il1rl2, Iqgap1, Itgb1, Itpripl2, Jrkl, Kif24, Kif3b, Kif5b, Klf9, Knl1, Krt80, Lats2, Lbr, Lmbr1, Lnpep, Lrrfip1,
Lyn, Lyst, Maml3, Man2a1, Mbnl2, Mbnl3, Mcm3ap, Med14, Mrap, Mreg, Msl3l2, Msn, Mtdh, Mtmr9, Mtpn, Mtss1, Mzf1, Nab1, Ndst1, Nhlrc2, Nin, Nomo1, Nphp3, Nsf, Nt5dc1,
Nxt2, Opa1, Osbpl1a, Pank3, Pdlim1, Pdpr, Pdzd8, Pex3, Pgam1-ps2, Pigm, Pla2g4a, Pou2f1, Ppfibp1, Ppm1a, Ppp1ccb, Ppp1r12a, Ppp4r3b, Prpf40a, Prrc2c, Psma6, Psmd14, Pstpip2, Ptger3, Ptgir, Ptpn4,
Ptpn9, Ptprm, Purb, Qki, Qsox1, Rab8b, Rabl3, Rad21, Rad54l2, Ranbp6, Rapgef1, Rasa2, Rbm15, Rbms1, Rbpj-ps3, Rfk, Rhbdd1, Ripor2, Rnasel, Rnf149, Rnf6, Rpl19-ps11, Rpl30-ps9, Rps18-ps5, Rps6ka3,
Rps8-ps2, Rrm2b, Rsrc1, Samsn1, Sanbr, Scamp1, Sdk1, Sgcb, Sgms2, Slc25a16, Slc25a24, Slc28a2, Slc4a7, Slc9a4, Slfn9, Slu7, Snrnp200, Spin1, Spred1, Spred2, Sprtn, Srp54a, St7, Stag2, Stat3,
Stk24, Styx, Sycp2, Syne3, Tcf12, Tent2, Tesmin, Tmco4, Tmed2b, Tmod3, Tnks, Tnpo1, Tpr, Traf6, Trim56, Trnt1, Tusc3, Ubr3, Ulbp1, Uty, Yod1, Zfp951, Zfp966, Zkscan8, Zyg11b

Gene list: Target Cd274 Involvement Aml GSE85193 1
Study: GSE85193
